Organism: Homo sapiens
Source: Enrichr library LINCS L1000 Chem Pert Consensus Sigs
Set type: genes differentially expressed after treatment with a drug or compound
Resource: https://maayanlab.cloud/sigcom-lincs/#/Download

Up-regulated or higher (247):
ABCC5, ABLIM1, ACE2, ACTB, ADD3, ADK, AIF1, AK4, ALDH1A2, ALDH3A1, ALOX5AP, AMDHD2, ANXA3, AOC1, AP1S1, APBB2, ARF6, ARG1, ATP5MC3, BAG2, BAMBI, BIN1, BUD31, C7, CASP10,
CCDC6, CCNB1, CD99, CDC42, CDC42SE1, CDH2, CDK1, CDKN3, CEACAM6, CENPU, CEP55, CETN2, CGRRF1, CKB, CKS2, CLDN10, CLDN3, CLDN7, CLDN8, CLU, CNN2, COMMD8, CORO1A, CPA3, CRYL1,
CSGALNACT1, CTNNB1, CTSH, CYP1B1, DAZAP2, DCK, DCTN3, DEFA4, DEFB1, DIRAS3, DLK1, EAPP, EHF, EIF5, EIF5A, ELF3, ELP5, ENC1, EPCAM, EPHB2, ERAP2, ERG, ERH, ESRP1, EXOSC4,
EYA2, FABP7, FAM107A, FAM171A1, FBLN5, FCER1G, FGFR3, FOLR1, GALNT3, GATA2, GATA6, GCA, GHR, GINS1, GINS2, GNG7, GNPTAB, GPM6B, GSTO1, GSTP1, GYG1, HACD1, HAMP, HAT1, HBB,
HERC5, HERC6, HES1, HHEX, HLA-DRA, HOPX, HP, HPSE, HSPA14, ICAM3, ID3, IFI30, IFI44, IFI44L, IFI6, IFIT1, IFITM1, IFT52, IFT57, IGFBP2, IL13RA2, IL1R1, IL6ST, ISG15, ITGAE,
ITPR1, KLK10, KLK11, LAMP3, LAPTM4B, LAPTM5, LCN2, LMO4, LRRN3, LSM1, LSM5, LY6D, LYN, LZTS3, MAD2L1, MALL, MANSC1, MED6, MELK, METRN, METTL5, MGP, MLF1, MPO, MSRB2,
MT1E, MT1F, MXRA7, MYB, MYO5C, NAMPT, NDUFAB1, NEBL, NME4, NMU, NPC2, NPR3, NPY, NQO1, NUSAP1, NUTF2, OAZ1, ORC5, OXSM, PBK, PCLAF, PCP4, PCTP, PELI2, PEX3,
PHYH, PID1, PIR, POLE3, PON2, PPP2R3C, PRG2, PRKCH, PRMT1, PROM1, PRSS3, PSMA6, PSMB4, PTTG1, PTX3, PUF60, RAB20, RBP1, REEP5, RELB, RFC3, RGS10, RHOC, RMI1, RMND1,
RNASE1, RNF167, RPA3, RPL26L1, RUBCNL, S100A12, S100A9, SELENOT, SIDT1, SLC15A2, SLC24A3, SLC25A12, SLCO1B3, SLPI, SMYD2, SNX11, SORD, SORL1, SPP1, SPTBN1, SS18L2, SSBP2, STK38L, STXBP2, TBPL1,
TBXA2R, TERF2, TFDP2, TM4SF1, TMOD1, TMOD3, TNFAIP3, TPSAB1, TPSB2, TREM1, TRH, TRIM16, TSPAN6, TSPAN7, TUBA4A, UBE2S, UGT2B28, VAV3, VSIG4, WFDC2, WT1, ZNF586

Down-regulated or lower (243):
MYOF, EFHD1, ADCY1, TRIM29, PLXDC1, TBC1D2B, PTPRM, POSTN, WIF1, CNPY3, PRP4K, SEC14L1, DDX21, COLEC12, ZNF395, ADIPOQ, DKK1, TPBG, SIRPA, FNDC3B, P3H1, PRDX2, AQP3, CYP26B1, PTPRC,
DNAJC12, TPP1, FZD10, PIEZO2, TTC39A, ACADVL, PRKDC, SLC35E2B, MAN2C1, MGLL, GSTT1, VEGFA, KLC1, HSD17B2, EPS8L2, CHGB, SCPEP1, INSM1, SCGB2A1, MSMB, NVL, DNAJB6, INA, AKR1C1, IVNS1ABP,
APOD, PPOX, SIK1, FXYD3, TFF1, TCF7L1, KRT14, KRT18, GPER1, NR4A2, INPP4B, RRS1, PIK3CA, FOXN3, JAG1, RTN2, NTS, TRIB2, TIMP1, SCGB2A2, ACSL1, NXN, NOTCH1, MYO1D, DMTF1,
VPS13C, NCSTN, AREG, LPAR1, SLC6A8, THBS2, CST4, TNMD, CAST, SCGN, NEFH, SIDT2, CXCL14, PLIN1, MAGEA4, PBX3, TENT4A, CTSD, AKR7A2, FABP4, SDC1, ADARB1, SH2B3, AGAP1, ARNT2,
ADGRG2, ITGA3, MMP1, CXCL9, FZD2, SLC23A2, MFAP2, LAMB3, FST, PIP, RGS5, TUBA1A, BEX1, SERPINB5, PPP1R1A, RGS13, ZCCHC24, ANGPTL2, RBM26, FBL, FRZB, NR3C1, PCCB, CRABP1, PLAAT3,
CST1, HNRNPH3, SERPINA1, GUSB, PICALM, AMIGO2, SIRT1, TIMP3, DNAJA3, IRS1, KRT17, ASPH, PAPSS2, IDO1, PAM, NPDC1, CARD10, FUT1, DEFA5, TMPRSS3, CD36, IFRD2, CXCL2, EEF1A2, CD40,
MAF, ERBB2, TOB1, NID1, CAMK2N1, MUC2, ARID4B, PLXNA1, PXDC1, SYT1, SLAMF7, FN1, SPINK1, FSTL1, SPON2, GRB7, DLC1, TAGLN, CAV1, MSANTD2, FADS1, PDZK1, OBSL1, TERF1, SRM,
PEG10, HOXC10, ABCC3, A2M, SEMA5A, FADS2, MAST2, CYP27B1, FGFR1, DKK2, CCN2, AZGP1, AKR1C2, MEST, INHBB, TBC1D8, CA2, PELI1, GREM1, KRT23, LOXL2, NINL, MMP3, SLC20A1, FLT1,
RGL2, ADIRF, KAT2A, TUBB2B, MUC5B, SPEN, NCOA2, SEMA3C, CAPRIN2, PSG5, PPT2, G0S2, SELENOP, ENAH, ATP2A2, MYLK, RCAN2, HOXC6, SMC1A, EXT1, WDR13, LYPD3, PLXNB2, TLR4, POLR3E,
MYBL1, NNMT, SLCO4A1, SLC25A6, TNC, NPY1R, FKBP4, B4GALT3, TMEM176B, SCGB1D2, CLCA1, TMEM158, CAMSAP2, ZIC1, IRS2, PDGFD, ADM, RND3

Gene set: Y-26763
